# CPC012 A375 6H-vu0418946-2-10.0

Organism: Homo sapiens
Source: Enrichr library LINCS L1000 Chem Pert
Set type: genes differentially expressed after treatment with a drug or compound
Resource: https://clue.io/

Up-regulated or higher (152):
HLTF, POLE2, DYNLT1, GTF2H3, ERAL1, PLXNA1, TCP11L1, HSD17B11, APBA1, CD44, VEGFA, EIF5B, ARHGAP33, CBLL1, COLQ, CCL25, FOXRED2, POLR3F, HEBP1, AKT1, BCL2L14, CCND1, HOMER2, ADCY2, MPC2,
HLF, EZH2, ACVR1, CEP72, CENPS, UTP25, RIMS2, MNAT1, SSTR3, SLC30A10, FOXC2, C11orf71, FBXL12, FLJ42627, SNCA, REG1CP, BCLAF1, NEU2, SIKE1, HDAC6, CYP2W1, DCAF11, NPY, SPINK2, UBQLN2,
COPZ2, PLS1, LIMCH1, ENC1, ARL4A, ALG8, ERC2, GRID2, B9D2, CD40, STIMATE, HNF4G, HNRNPAB, ERG, ARHGAP35, CARMIL1, ATP11A, ASRGL1, RAP1GAP, JPT2, CDC40, PAX4, CCDC144A, NKAPD1, DLEC1,
MAIP1, ADSL, GHR, TRIM13, VWA7, HYMAI, CD3E, MPIG6B, EPOR, PPIL2, GPR22, TLCD3A, CTF1, NOSIP, CCDC59, ARHGEF3, GZMA, PODXL, FAIM, ARHGAP22, ARHGAP19, CEP76, PTK2B, RBM15B, PLP1,
DGCR11, ZNF148, SLC22A1, ANP32A, C5, PRCP, UBE2C, PRKAG2, SLC3A2, RHOV, AASS, SMNDC1, ARG2, SLC38A6, TCERG1, CDKN2D, GADD45B, ABCA4, CPD, PRX, UTP14A, GRN, NQO2, NPTN, CDC42EP1,
SPPL2B, DYNC2LI1, ATP2C1, CD47, HEMK1, DNMT3L, ELAVL2, RNASEH2A, MIIP, CDH3, APOE, BIRC2, AK2, CCR9, AKR1B1, ATP2B3, LAP3, SRC, ZC3H7B, AP2S1, BTF3P11, PLCE1, BRAP, PPP1R14B, EN1,
ADH5, SIRT3

Down-regulated or lower (59):
STAT5B, NGRN, ADAMTS2, CHL1, CNIH1, ACAT1, AMDHD2, FBXW4P1, ASB1, APPBP2, BTN3A1, ZC2HC1C, AP4S1, GADD45A, EML3, DAXX, CD86, ENOPH1, OXCT1, ULK2, DHRS9, GGA1, GPATCH3, H2AC8, DCAF8,
ELMO1, HSPH1, APAF1, LSR, CHD3, ADD3, ZNF862, CLEC1B, FCAR, EID1, UBE2L6, CACNA1C, ALDH9A1, COPB2, AGPAT3, RPN1, MELK, ALDOA, CTNNAL1, ATP6V1D, GNA12, EGFR, ATRAID, GFI1B, AGPAT4,
HROB, FERMT2, SESN1, BCAN, ATP5MJ, DEGS1, ACOT7, GABRR2, HLA-DRB6
